MARK4 knockdown 96h HEPG2
Homo sapiens, Enrichr library L1000 Kinase and GPCR Perturbations

Set type: genes differentially expressed after knockdown, knockout, mutation or overexpression of the named gene
Resource: https://clue.io/

Up-regulated or higher (300):
GADD45GIP1 NR2C1 SLC10A2 ATP2B3 ADRB3 PDPR SLC9A7 CDK5R2 LCMT2 MAU2 DOCK6 NKX6-1 ZNF669 OTOF RPS14 ATOSB NPFFR1 TRIM3 MAP4K2 FOXD2 GBX2 H1-1 MTHFR TBX1 SLC16A8
HCG4B UPF1 ADAMTSL4 ROM1 ZFTRAF1 GNAT1 GSTT4 HYDIN PSG11 FETUB NHERF2 HTR1E INSRR EEF1G FAM204A OR1F1 PCDHGA8 RXRB TMOD2 ELP6 PCDHA2 SCTR DOCK9 LINC00474 SSTR5
HGC6.3 E2F2 BCL2 PVT1 CDK13 SLC25A17 DLX4 KLF12 RARB NOVA2 KCNC3 OPRL1 ADRB1 NSD1 CYP2R1 PRAF2 SCN10A TNKS NEIL1 FOXL1 MLLT10 OSBPL7 SLC34A1 H2AC15 PCDHB13
GRK1 L3MBTL1 BLTP1 MSI1 GAS8-AS1 ZC3H7B BAHD1 CCDC22 PLA2G2E VPS9D1 LPAL2 ACOT11 GDF11 SUPT7L CHRNE FGF21 PDE3A MRPS11 MAP2K5 ZNF696 NPFF SLC26A1 PKD1L1-AS1 NECTIN1 FSTL4
DLX6 POLG S1PR2 TSPY1 LOC100130331 ADGRF1 MMP24 FGF8 BTBD7 MEF2D FAM66D HTR7 ALDH7A1 SLC13A4 PATJ MAPK4 NFIX MAG SLC24A1 KCNJ14 DKFZP434A062 SLC19A4P FMO6P CYB561 ASMTL-AS1
VEZT PRAMEF12 SMG6 DCAKD UNC45A TRPV5 ROS1 SRSF10 CC2D1A OR2H1 DAB1 ZHX3 NDUFB7 CDKL5 LOC647070 DGCR6L PCDHGA1 TAF6L ENG LY6G6E CST8 DCLK2 AVPR2 BTN2A3P TAF1
ARSD ERICH1 NOL10 MBL1P PRR34 PRPF18 NDUFAF7 PCDHA5 STX2 OR1F2P CFAP74 ADRA1A RIPPLY3 SLC35A3 WNT2B CRX SEMA3F GPR4 GFRA3 EEF1AKMT2 ALX3 ZNF335 SLC18A3 THRA VAV1
GPATCH4 TNNI3K RS1 TLX1 RFXAP RPS12 ZBTB14 ESRRB RAD52 OR10H1 URB1 TMPRSS5 YIPF4 PRDM9 PRDM16 SCAMP1 LOC729164 GDF15 LOC100131532 CYP2U1 DNAH3 PTCH2 SEMA4F FN1 DTNB
DNAJC17 TNXB KLHL35 SLC4A5 EFR3B ERC2-IT1 PDZD7 HIF1A CACNA1I P3H3 FN3K MAPK11 TBX6 TRPV4 PARP11 FHIP2B GUCY2F NR2E3 HEXA AKAP5 VWA7 IVD LAMA4 CRYBA4 CLCC1
TLX2 ZNF692 TBXA2R RRAGB SLC12A4 LOC440792 KANK3 TBC1D29P BBS10 CEP250 TRPC7 HOXD13 LOC57399 NRIP2 CCDC33 OR7C1 SLC22A13 GRM7 IDUA GPATCH3 DENND6B SLC28A1 LOC155060 PIK3R4 PRKCG
TPT1P8 SMR3A AGFG2 ZC4H2 FAM90A1 ASIC3 KIF25 TSR3 XAB2 GLTP RECQL5 H6PD KRI1 VSX1 KCND1 CLDN16 N4BP3 TGFB1 C22orf31 COPS7B L2HGDH PSG9 UNC5C HOXD9 TEC
PLIN2 FRMD1 NGB RCVRN NIPAL3 CHRNA2 LINC02249 RBM34 CROCCP3 ACOX1 EDA BAIAP2 CADM3 EVPL ADCY9 RPL37 PCDHGA9 DYM GGA2 ADAM22 FOXP3 RNLS COA1 NOD1 KIR3DX1

Down-regulated or lower (300):
ABCA11P, ABCD2, ABITRAM, ADAM29, ADCY10, ADGB, ADRA1B, AMBRA1, AP2B1, AP4E1, AQP7, ARHGAP1, ARK2N, ASIC4, ATP1B4, ATP6V0A1, ATP8B3, AVP, B4GALT2, BAIAP2L2, BCL9, BRD7P3, C11orf16, C2orf42, CABP2,
CAPN11, CAPRIN1, CAPZB, CATSPERB, CBX8, CCDC144A, CCDC186, CCDC82, CCT5, CENPO, CEP41, CETN1, CFAP46, CFAP68, CHRNA6, CIAPIN1, CIDEC, CIITA, CLCA3P, CLTC, CNDP2, COPA, COX10, CPLX2, CRCP,
CREBBP, CT55, CTDNEP1, DCAF1, DHX32, DHX58, DIAPH3, DNAJB12, DPH5, DUSP3, DUX1, EFCAB6, EFHC2, EIF1, EIPR1, ERAP2, ERP44, ESR1, EYA3, FAM120A, FAM13C, FANCC, FASLG, FAT1, FBXO46,
FKBP15, FOXB1, FOXD3, FOXN1, FUS, GABRG3, GAGE1, GAR1, GCFC2, GCNT2, GDAP2, GLE1, GLYR1, GNRH1, GOLGA1, GP5, GP6, GPR31, GRK3, GSN-AS1, GTF2H1, GUCY2C, GUF1, H2AC16, H2BC17,
HCFC1, HDAC11, HDAC3, HDAC6, HEXA-AS1, HNF1B, HNRNPA3P1, HOXC6, HS3ST3B1, HTT, IFNA2, IGHA1, IKZF3, IL17A, IL17RC, IL6R, INPP4B, IQCE, IRGC, ISCA1, JMJD6, KAT8, KCNK13, KDM4C, KDM4D,
KERA, KIF24, KLF8, KLHL18, KRT36, KRTAP1-3, KRTAP4-7, LAP3, LDHAL6B, LFNG, LGI2, LHB, LINC00837, LINC01558, LOC100127886, LOC100129648, LOC100131298, LOC100505960, LRAT, LRCH3, LRRC41, LUZP4, MAGEB3, MAL, MAST2,
MAVS, MC5R, MDH2, MED25, MGC4859, MIS12, MLNR, MOGAT2, MORC1, MROH9, MS4A5, MTF1, MVB12B, MYF5, N4BP1, N4BP2L2-IT2, NCBP1, NFYC, NKIRAS2, NOX3, NTN1, NUBP2, NUDT7, OARD1, OAZ3,
OR2J2, OR2J3, OR3A2, OSBP2, OVOL1, P2RX2, P2RY1, PADI4, PAPOLB, PAX9, PCBD1, PCSK7, PCYT1A, PDE4D, PDHX, PDPK1, PFN1, PGK2, PLEKHA8P1, PLOD3, PPFIA3, PPP1R2C, PPP2R1B, PRDM10, PREX2,
PRPS1L1, PSMC3IP, PSMD7, PTPRJ, PTTG2, QRICH1, RAB9BP1, RAD23B, RAD51B, RAD54B, RBMXL2, RBMY2FP, RND2, RNF32, ROCK2, RPL13A, RPL28, RPS15A, RPS23, RPS6, RPSA, RRP12, SAFB, SAMD4A, SAMD4B,
SEC23B, SEC61B, SECISBP2, SEL1L, SELL, SETD2, SGK2, SGPL1, SHOX2, SLC25A31, SLC2A4, SLC35D2, SLC6A9, SLC7A5, SMG7-AS1, SMOX, SOCS7, SP2, SPAG7, SPTBN4, SRC, SRCAP, SRF, STX17, SYCE1L,
TAF6, TBL2, TBX19, TBX4, TCF12, TEF, TFAP4, TFIP11, TLR6, TNK1, TNMD, TNN, TNR, TOP3A, TRAF3, TRAV8-3, TRIM10, TRIM15, TRMO, U2AF2, UBE2D2, UBQLN3, UNC93A, USP2, USP22,
VAV2, VCPIP1, VDR, VPS50, WAPL, WDR48, WDR62, WRAP53, YIPF6, ZBTB7C, ZFAND3, ZFX, ZNF234, ZNF384, ZNF473, ZNF480, ZNF550, ZNF574, ZNF674, ZNF710, ZNF8, ZNRF4, ZSCAN5A, ZSWIM1, ZZEF1
